venetoclax_SW 900
Homo sapiens, Harmonizome dataset Tahoe Therapeutics Tahoe 100M Perturbation Atlas

venetoclax perturbation in SW 900 cell line (Tahoe Therapeutics)

Set type: drug perturbation
Association: gene-drug perturbation associations by differential expression of gene following drug perturbation
Measurement: gene expression by RNA-seq

Increased expression (100):
- EXT1 (exostosin glycosyltransferase 1)
- ASPH (aspartate beta-hydroxylase)
- HSP90AB1 (heat shock protein 90 alpha family class B member 1)
- CENPF (centromere protein F)
- NAMPT (nicotinamide phosphoribosyltransferase)
- PLOD2 (procollagen-lysine,2-oxoglutarate 5-dioxygenase 2)
- B2M (beta-2-microglobulin)
- ENO1 (enolase 1)
- ANKRD28 (ankyrin repeat domain 28)
- HSP90AA1 (heat shock protein 90 alpha family class A member 1)
- VIM (vimentin)
- DST (dystonin)
- MT2A (metallothionein 2A)
- FNDC3B (fibronectin type III domain containing 3B)
- SVIL (supervillin)
- GBE1 (1,4-alpha-glucan branching enzyme 1)
- OSMR (oncostatin M receptor)
- PLEKHA5 (pleckstrin homology domain containing A5)
- YWHAZ (tyrosine 3-monooxygenase/tryptophan 5-monooxygenase activation protein zeta)
- STAT1 (signal transducer and activator of transcription 1)
- PDE4D (phosphodiesterase 4D)
- NPM1 (nucleophosmin 1)
- CALM2 (calmodulin 2)
- NUCKS1 (nuclear casein kinase and cyclin dependent kinase substrate 1)
- CRIM1 (cysteine rich transmembrane BMP regulator 1)
- IFI16 (interferon gamma inducible protein 16)
- BNIP3 (BCL2 interacting protein 3)
- TXNRD1 (thioredoxin reductase 1)
- TPR (translocated promoter region, nuclear basket protein)
- ATP1B1 (ATPase Na+/K+ transporting subunit beta 1)
- CD55 (CD55 molecule (Cromer blood group))
- IFI44L (interferon induced protein 44 like)
- AHR (aryl hydrocarbon receptor)
- ELL2 (elongation factor for RNA polymerase II 2)
- ATP2B1 (ATPase plasma membrane Ca2+ transporting 1)
- PLIN2 (perilipin 2)
- ZSWIM6 (zinc finger SWIM-type containing 6)
- EIF2AK2 (eukaryotic translation initiation factor 2 alpha kinase 2)
- PARP14 (poly(ADP-ribose) polymerase family member 14)
- TOP2A (DNA topoisomerase II alpha)
- RNF213 (ring finger protein 213)
- TXNIP (thioredoxin interacting protein)
- MKI67 (marker of proliferation Ki-67)
- NIPBL (NIPBL cohesin loading factor)
- MYOF (myoferlin)
- ZC3HAV1 (zinc finger CCCH-type containing, antiviral 1)
- SFTPA2 (surfactant protein A2)
- TENT5A (terminal nucleotidyltransferase 5A)
- IFI6 (interferon alpha inducible protein 6)
- FHIT (fragile histidine triad diadenosine triphosphatase)
- PRELID2 (PRELI domain containing 2)
- KTN1 (kinectin 1)
- HSP90B1 (heat shock protein 90 beta family member 1)
- SPATS2L (spermatogenesis associated serine rich 2 like)
- RAB10 (RAB10, member RAS oncogene family)
- NR3C1 (nuclear receptor subfamily 3 group C member 1)
- CANX (calnexin)
- ABCA1 (ATP binding cassette subfamily A member 1)
- YBX3 (Y-box binding protein 3)
- IL6ST (interleukin 6 cytokine family signal transducer)
- HIF1A (hypoxia inducible factor 1 subunit alpha)
- RB1CC1 (RB1 inducible coiled-coil 1)
- ATP2B4 (ATPase plasma membrane Ca2+ transporting 4)
- SEMA3C (semaphorin 3C)
- ARL6IP1 (ARL6 interacting reticulophagy regulator 1)
- SERINC1 (serine incorporator 1)
- CDH11 (cadherin 11)
- IFI27 (interferon alpha inducible protein 27)
- NTN4 (netrin 4)
- SYNE2 (spectrin repeat containing nuclear envelope protein 2)
- ZMYND8 (zinc finger MYND-type containing 8)
- SQSTM1 (sequestosome 1)
- SP100 (SP100 nuclear body protein)
- DSTN (destrin, actin depolymerizing factor)
- IMMP2L (inner mitochondrial membrane peptidase subunit 2)
- RAD51B (RAD51 paralog B)
- APLP2 (amyloid beta precursor like protein 2)
- BZW1 (basic leucine zipper and W2 domains 1)
- MX2 (MX dynamin like GTPase 2)
- LTBP1 (latent transforming growth factor beta binding protein 1)
- IFITM1 (interferon induced transmembrane protein 1)
- CAB39 (calcium binding protein 39)
- FAM13A (family with sequence similarity 13 member A)
- ESYT2 (extended synaptotagmin 2)
- BOD1L1 (biorientation of chromosomes in cell division 1 like 1)
- CDC42BPA (CDC42 binding protein kinase alpha)
- MX1 (MX dynamin like GTPase 1)
- IL6 (interleukin 6)
- S100A10 (S100 calcium binding protein A10)
- SMYD3 (SET and MYND domain containing 3)
- NCOA7 (nuclear receptor coactivator 7)
- ARHGAP42 (Rho GTPase activating protein 42)
- AGPAT4 (1-acylglycerol-3-phosphate O-acyltransferase 4)
- SIRT1 (sirtuin 1)
- MYO1E (myosin IE)
- RFX2 (regulatory factor X2)
- FTL (ferritin light chain)
- PELI1 (pellino E3 ubiquitin protein ligase 1)
- HSPD1 (heat shock protein family D (Hsp60) member 1)
- BPTF (bromodomain PHD finger transcription factor)

Decreased expression (100):
NRG1, FN1, PTGS2, P4HB, GAPDH, NDRG1, HMGA2, FTH1, GRB10, RBPJ, PHLDA1, EGR1, ENO2, VEGFA, HMGA1, RICTOR, POLR2A, RAI14, PTMA, ACTG1, TBC1D8, TMSB10, FLNA, HSPA5, HPCAL1,
HIPK2, COPA, PKM, ATN1, FOSL1, GFPT1, FAM20C, ITGA1, APBB2, EPS8, IGFBP3, SUCO, CADM1, SEC31A, LOX, RAB7A, RPL28, ARF4, ZFAND3, PIM3, ZFP36L1, FOSB, ZCCHC7, RABGEF1, MCL1,
BRD2, ARIH1, ADAM8, TTC3, MORF4L2, RPS5, ABL2, RPS3, NUP58, ERO1B, CCNL1, MRPS6, GNAS, KCNQ5, TENM4, CNOT1, SLC35F3, SEC23A, MAP4K3, TMEM165, ZMIZ1, SCD, NOP58, PPP1R15B, BHLHE40,
MIDEAS, TFPI2, GNPDA1, GLIS3, RPL35A, FBXO11, USP3, SEC24D, PTPN14, QSOX1, PLEC, POTEF, NAV1, SLAIN2, COG6, PRKCA, SHB, PTGES2, ITGA3, LMAN2, KDM5B, ANKRD1, ALKBH5, AGO2, EEF1D
